Set: Down-regulated Insoluble Proteins In Cerebellum Of 8 Wk R6/2 Mice PXD004973
Species: Homo sapiens
Database: Enrichr library HDSigDB Human 2021
Set type: gene signatures collected for Huntington's disease research
Resource: https://www.hdinhd.org/

Genes (9):
CDK19, CDK8, JADE2, PACSIN3, PIGU, RGS8, SPEN, SUMO1, THEM6
